Organism: Mus musculus
Source: Enrichr library RNAseq Automatic GEO Signatures Mouse
Set type: genes differentially expressed between conditions of a GEO RNA-seq study

Up-regulated or higher (250):
Ackr5, Actb, Adam10, Adgrl4, Arsb, Asah1, Atp5f1c, Atp5f1e, Atp5mf, Atp5mg, Atp5pd, Atp5po, Atraid, B2m, Bgn, Bok, Bsg, C1qtnf6, CAAA01147332.1, Calu, Cd109, Cd34, Cd38, Cd81, Cenpb,
Cenpf, Chchd1, Ckap4, Clu, Cmtm7, Cox4i1, Cox6a1, Cox6b1, Cox7b, Cox7c, Creb5, Ctdnep1, Ctla2a, Ctsb, Ctsh, Cyb5r3, Cyc1, Ddah2, Dnajc10, Dtymk, Dynlt1b, Dynlt1f, Ece1, Ecscr, Eef1b2,
Lbp, Eif3i, Emcn, Nbl1, Ergic3, Erp29, Exoc3l4, Fkbp11, Gbp9, Gm10275, Gm15500, Gm20458, Gm6206, Gm7536, Gm9843, Gng11, Gpx1, Gpx3, Gpx4, H2-D1, H2-T23, H2ax, H2az1, H2az2, Hapln1,
Hexb, Hint1, HIST1H2AP, Hyal2, Igfbp4, Igfbp5, Itgb1, Itm2c, Jam2, Knl1, Lgals1, Lgals9, Lgmn, Lrrc17, Ly6a, Ly6c1, Ly6e, Man2a1, Marcksl1, Mctp2, Mest, Mfge8, Mfng, Mlf2, Mospd3,
Mrpl34, Mrpl52, Mrps24, Mxra8, Mydgf, Naa38, Ndufa7, Ndufb11, Ndufb8, Ndufb9, Ndufs4, Ndufs8, Nid2, Nme2, Nox1, Nr2f6, Nsmce1, Nt5c, Oaf, Oaz1, Pfn1, Pla1a, Plac8, Pltp, Plvap,
Ppia, Ppib, Ppic, Ppp4c, Prcp, Prdx2, Prelid1, Psg22, Psma7, Psme2, Ptgs1, Rack1, Rbm3, Rpl10-ps3, Rpl10a, Rpl11, Rpl13, Rpl13a, Rpl14, Rpl15, Rpl15-ps3, Rpl17, Rpl18, Rpl18a, Rpl19,
Rpl22, Rpl22l1, Rpl23a, Rpl26, Rpl27, Rpl27-ps3, Rpl27a, Rpl31, Rpl32, Rpl34, Rpl35, Rpl35a, Rpl36, Rpl36al, Rpl36a, Rpl37, Rpl37a, Rpl38, Rpl39, Rpl41, Rpl6, Rpl7, Rpl8, Rpl9, Rplp0, Rplp1,
Rplp2, Rps10, Rps11, Rps12-ps3, Rps14, Rps15, Rps15a, Rps16, Rps16-ps2, Rps17, Rps18, Rps19, Rps2, Rps20, Rps21, Rps23, Rps23-ps1, Rps24, Rps26, Rps27, Rps27a, Rps28, Rps3, Rps3a1, Rps5,
Rps6, Rps7, Rps8, Rps9, Rpsa, Scn1b, Scrib, Sec61b, Selenof, Selenoh, Selenop, Selenow, Serinc3, Slc39a1, Slco2a1, Sod1, Sparc, Srgn, Tagln2, Tapbp, Tcn2, Tgfbi, Them6, Tle5, Tll1,
Tmed3, Tmem160, Tmem256, Tmem59, Tmsb4x, Tnfrsf9, Tor2a, Tpp1, Tpt1, Tpt1-ps3, Triobp, Tspan4, Tspo, Ttc13, Tubb4b, Uba52rt, Ube2s, Uba52, Uqcc2, Uqcr10, Uqcr11, Uqcrh, Uqcrq, Ybx1

Down-regulated or lower (250):
Aars1, Abcc1, Abcf2, Actn4, Adh7, Aldh18a1, Aldh1l2, Aldoa, Amotl2, Ampd3, Ankrd1, Anxa2, Anxa7, Ap1b1, Apbb1ip, Arfgap2, Arhgap22, Ascc2, Asns, Atf3, Atg7, Atic, Atp6v1h, Avil, Bcat1,
Btbd9, Cactin, Cars1, Cbx4, Ccn1, Ccn2, Cct7, Cfap43, Cited2, Cndp2, Copa, Copg1, Cops8, Cpsf1, Csf1, Cth, Ctps1, Cul7, Cxcl1, Cxcl10, Cxcl2, Cyb5r1, Ddb1, Ddit3, Ddx18,
Ddx24, Dhx38, Dkc1, Dlat, Dlst, Dnajc11, Dnm2, Dusp1, Eaf1, Eef2, Egr1, Ehd4, Eif3b, Eif3c, Eif3d, Eif4a1, Elp2, Elp3, Eml2, Eno1, Epha2, Eprs1, Extl1, Fads3, Fam110c,
Farsb, Flii, Flna, Flnc, Fosl2, Fth1, Ftsj3, Gadd45a, Gars1, Gart, Gbe1, Gclm, Gdf15, Ghitm, GM28048, Got1, Got2, Gss, Gys1, Hadha, Hcls1, Heatr1, Herpud1, Hk1, Hk2,
Hmox1, Hsp90aa1, Hsp90ab1, Hspa1b, Hspa5, Hspa8, Hspd1, Ier3, Ifit3, Ifrd1, Ik, Il1a, Il6, Impact, Ints1, Ipo4, Jun, Junb, Kars1, Kdm4a, Klf6, Larp1, Lgals3, Lhfpl2, Lonp1,
Lrp13, Lrrc59, Mafk, Maged1, Mamdc2, Map7d1, Mars1, Mcfd2, Mcm3, Mphosph6, Mroh1, mt-Co3, mt-Cytb, mt-Nd4l, Mthfd1, Mthfd1l, Mthfd2, Mvp, Mybbp1a, Nars1, Nbas, Ndrg1, Nfkb2, Nfkbia, Niban1,
Nmt1, Myc, Nol6, Nolc1, Nop2, Nsun2, Oat, Pdcd11, Pes1, Pfkp, Pgd, Pgk1, Pgm2, Pkm, Pla2g4a, Plek, Plin2, Plk2, Plk3, Ppp1r15a, Prdx6, Prep, Prmt5, Prpf6, Psmc2,
Psmd1, Psmd2, Ptgir, Ptgr1, Ptgs2, Lars1, Pum3, Pwp2, Rab11fip1, Rars1, Rbm19, Recql4, Rhbdd1, Rnd1, Rnf185, RP24-560O24.2, Rrp12, Rrs1, Rsad2, Rusc2, Sars1, Scaf1, Sec23b, Sec24d, Sel1l3,
Sf3b3, Sh3tc1, Skic2, Slc20a1, Slc2a1, Slc39a14, Slc6a9, Slc7a11, Slc7a3, Smarca4, Snd1, Xdh, Sox4, Sqstm1, Srp68, Srxn1, Steap1, Stip1, Supt5, Tars1, Tcof1, Tecpr1, Tenm4, Thoc5, Thumpd3,
Tnfaip2, Lcp1, Trib3, Tshz1, Ttc27, Tubb3, Tut1, Uba1, Ubc, Unc45a, Usp19, Usp39, Utp25, Utp4, Vars1, Vat1, Vcp, Vegfa, Vps18, Wars1, Wdr3, Wfs1, Xrcc6, Yars1, Zswim8

Gene list: Mrna-Seq Cultured Pulmonary H2O2 GSE134373 1
Study: GSE134373
